# CPC001 VCAP 6H-ag-879-10.0

Organism: Homo sapiens
Source: Enrichr library LINCS L1000 Chem Pert
Set type: genes differentially expressed after treatment with a drug or compound
Resource: https://clue.io/

Up-regulated or higher (27):
ADAMTS8, ADH5, AGK, ALMS1, APOE, APPBP2, ATF7IP, BLK, C2CD5, CDHR1, CMAS, CYP2W1, ERLIN1, GRID2, JUN, MNAT1, NPRL3, RBM15B, RRP8, SLC30A10, SNCA, SPAG7, TLCD3A, ZNF783, ZNF79,
ZNHIT2, ZNHIT6

Down-regulated or lower (14):
RFX5 ARHGEF2 ERBB2 FKBP4 BABAM2 CTSE COPB2 BNC2 ZNF586 EED CHST3 CPOX BGN ABCF2
